Gene list: ALW-II-38-3
Species: Homo sapiens
Database: Enrichr library LINCS L1000 Chem Pert Consensus Sigs
Set type: genes differentially expressed after treatment with a drug or compound
Resource: https://maayanlab.cloud/sigcom-lincs/#/Download

Up-regulated or higher (247):
TSPAN5, VSNL1, HMGA1, FN1, VEGFC, NAV2, PCLAF, ITGA5, IGFBP4, CENPU, CCN1, NPTX1, TMEM158, CAPG, CDK1, PBX1, FAM3C, FMOD, MLPH, PXDN, F3, PDLIM4, PHLDA1, C7, HMMR,
CD44, MAP4K4, SPRY2, RTN1, UBE2C, EGR2, ZWINT, SCG5, SERPINB5, PLEK2, TOP2A, CAPN2, MYC, CDA, NT5E, RHOBTB3, LDB2, KIF20A, MPRIP, PTPRN2, AREG, CEP55, FANCI, LRRN3, ARPC1A,
ST6GAL1, FSTL1, CD200, MMP9, MCM3, PLAUR, ZEB1, WEE1, ETV1, EGR3, ANXA3, PTTG1, ADAM19, HMGA2, GINS1, CCN2, CDC20, CSRP1, CAVIN3, DOCK10, AHNAK2, DEK, FHL2, APOBEC3B, FABP7,
KIF15, PFKP, DKK1, RBFOX2, CAV1, DNMBP, ANXA6, LOXL2, PRKCA, RANBP1, PLK1, DUSP5, ATP2A2, PLAT, GBP1, MCM5, EMP3, IRS2, TMEM109, SFRP1, ZNF185, POLE2, SVIL, TACC3, MYOF,
ZBED2, TIA1, INHBA, MCM2, ELK3, RALGDS, ITGB5, PDLIM3, AZGP1, PRIM1, PDE4B, NCAPD3, DTL, MACF1, MELK, SOX9, PLAC8, TGFB1I1, DUSP4, PSIP1, TUBB6, ASPM, CCNA2, PDZRN3, CCNB2,
SERPINE2, CRYBG1, NSD2, GRIA2, HMGB2, STMN1, EMP1, TGIF1, RIN2, DPYD, PEG3, HOPX, LRIG1, LAMB3, PRSS3, TGFBR2, EREG, ZIC1, PKIA, LIPG, SRPX, ENC1, DCHS1, SMAD3, PBX3,
LIG1, FANCG, AMIGO2, SERPINB6, BACH2, TLE4, GPX1, MARCKSL1, BIRC5, EPHB4, LEF1, KIF11, EFHD2, FXYD5, SORBS2, S100A4, NBL1, SPRY4, SPARC, PAN2, PLAU, PDE4D, LPXN, GSAP, TIMM17B,
NUDT11, ACTG2, PLXNA2, WWTR1, IL4R, SERPINB2, SMC1A, STX1A, MGP, TMEM204, HMGB1, BASP1, FOSL1, PROCR, TPX2, TM4SF1, SLCO4A1, GPSM2, CCND1, S100P, GRK5, MMP1, IGF2BP3, MEIS1, C2CD5,
RRM2, CD69, APLP2, CDC42EP3, NDC80, DNAJA3, CCL2, ITGA6, NET1, PTGIS, CEP170, DPYSL3, LMNB1, GPM6A, ARHGDIB, SMTN, TMX4, MCM6, TNC, JADE2, COL6A1, DES, COL6A3, DUSP6, TCF4,
AKAP7, TYMS, NETO2, BCAR3, MCM7, LMO3, IKBKE, TRMT5, CSGALNACT1, FXYD6, IRS1, F2RL1, TRIB2, FERMT1, TRIB1, CD9, PRC1, SLIT2, CAPRIN2, EFEMP1, ZNF532, RGS4

Down-regulated or lower (240):
ABHD4, ADGRE2, ADIRF, AKIRIN1, AKR1C1, AKR1C2, AKR1C3, ALDH1A1, ALDOC, AMACR, AMMECR1, AOC1, AQP1, ARMCX3, ARMCX6, ASCL1, ASNS, ASS1, ATF3, ATP6V1G1, ATP8B1, BLVRB, BPIFA1, BRD2, BRD4,
CALB1, CALML4, CBX4, CCL20, CD300A, CD36, CDH1, CDK2AP2, CDKN1A, CEBPD, CEBPG, CES3, CFB, CFD, CGA, CHAC1, CLDN10, CLGN, CLIC5, COX5A, CPE, CPT1A, CRISPLD2, CSTA, CSTB,
CTH, CTTN, CXADR, CYB5A, CYCS, CYP1B1, CYP4B1, CYP51A1, DDIT3, DDIT4, DDX3Y, DEFB1, DEPTOR, DHCR24, DHCR7, DMBT1, DNAJB9, DRC9, DSP, EEF1A2, EIF1AY, EIF2AK3, ELF3, ENPP4, EPCAM,
EPHX1, ERBB4, ESRP1, ETF1, ETFA, FABP6, FAM53C, FASN, FBXO11, FOLR1, FTH1, FUCA1, FXR1, GCLM, GDF15, GNPTAB, GPC4, GPNMB, GPRC5B, GPX4, GRB7, GSTA1, GUCY1A1, HILPDA, HMGCS1,
HMGN3, HMOX1, HOXD1, HSPA1A, HSPA2, IFI27, IFRD1, IL1R1, IL6R, INSR, IPO13, IRF7, IRX5, ISG15, JCHAIN, JMJD6, KAZN, KDM5D, KIF3B, KLHL24, KRT19, LAGE3, LGMN, MAGEA1, MAGEA12,
MAGEA3, MAGEA6, MAP1A, MAP1LC3B, MCUR1, ME1, MERTK, MKNK2, MLF1, MME, MSMO1, NANS, NAT1, NEU1, NHERF1, NME5, NPL, NQO1, NQO2, OPLAH, P4HB, PCK2, PDXDC1, PDZK1, PDZK1IP1,
PELI1, PELO, PERP, PIK3R3, PIR, PLAAT1, PLEKHF2, POR, PRAME, PRPF40A, PTP4A3, QPRT, RAB11FIP1, RBP4, RCBTB2, REG1A, REG3A, RETREG1, RGS1, RLF, RPS4Y1, RRAGC, RRAGD, RUNX3, S100A8,
SAT1, SCD, SELENOP, SEPHS2, SERPINF1, SFPQ, SHB, SLC12A2, SLC1A1, SLC1A4, SLC30A1, SLC34A2, SLC39A8, SLC3A1, SLC3A2, SLC67A1, SLC6A8, SLC7A11, SLC7A5, SLC7A7, SLCO4C1, SLIT3, SNX11, SPINT1, SQLE,
SQSTM1, SRPRB, SSX1, STAG3, STAT1, STAT3, STXBP2, SULT1A1, SYBU, SYNGR2, TDG, TENT5A, TFRC, TIMM17A, TJP3, TLR7, TMT1A, TOB1, TOX3, TPD52, TPD52L1, TRIAP1, TSC22D3, TSPYL5, TUFT1,
TXNRD1, UBR5, UCP2, UQCRB, VDAC1, VTCN1, WIPI1, XK, XPOT, YME1L1, YTHDF1, YTHDF2, ZMAT3, ZNF467, ZNF721
